# 6-Methoxy-2-Naphthylacetic Acid-360 mg/kg in Saline-Rat-Kidney-3d

Organism: Rattus norvegicus
Source: Enrichr library DrugMatrix
Set type: genes differentially expressed in rat or human cells and tissues after a compound
Resource: https://ntp.niehs.nih.gov/drugmatrix/

Up-regulated or higher (287):
Ces1c, Smtnl2, C1qa, Rbm39, Ugp2, Glyatl2, Ran, A2m, C1qb, Polr2g, Ece1, Hp, Rpsa, Pdk2, Mgst1, Ndufs6, Paics, Gsta3, Tsc22d3, Nnt, Rpl32, Pnrc1, Trim35, Ptcd3, Ehhadh,
Trappc13, Ncbp1, L3hypdh, C10h5orf15, Vegfa, Cd1d1, Trpm7, Rack1, Rida, Auh, Adh1c, Ldhal1, Itprid2, Fgf9, Gdi2, Uqcrh, Ivns1abp, Mtarc2, Rps19, Glod5, Luc7l2, RGD1564906, Gsta2, Fmc1, Smim26,
Eif3h, Acaa2, Retreg1, Hsbp1, Cp, Araf, Gripap1, Chrac1, Anxa1, Hp1bp3, Rps6, Psma6, Ca2, Rpl23, S100a9, Rps3a, Ephx2, Slc27a2, Atp1b1, LOC100910973, Sult1a1, Acsl3, Txndc12, Son, Rnpc3,
Eif5b-ps1, Suclg1, Stt3b, Rps10, Pck1, Dpys, Maf, Cwc27, Srsf5, Lcn2, Defb1, Acadl, Pfdn2, Rpl13a, Hspe1, Txn1, Calm2, Ubl3, Zfp638, Ctss, Sult1c2a, Rbm8a, Xpo7, Cyp2e1, Pitrm1,
Bex3, Uqcrc2, Zfp36l1, Rps17, Rpl6, Actr10, Apoe, Ndufa5, Sod2, Nop53, Pdcd6ip, Acsl4, Rnf128, Umod, Rpl39, Rab11fip3, Amfr, Prap1, Ren, Cd63, Bbs2, Spp1, Mdh2, Ndufs2, Rpl10a,
Tbca, Rnase4, Hmga2, Ahcy, Ranbp1, Prdx2, Prps1, Tmbim6, Psma5, Pfdn5, Hadh, Sorbs1, Prg2, Dynll1, Fn3k, Gclm, LOC494529, Plekhb2, Ctsd, Tfrc, Gstp1, Hif1a, Canx, Tpt1, Rreb1,
Tacr1, Gnpnat1, Itgb1, Hspa5, Pdzk1ip1, Rab5a, Npm1, Tgoln2, Tns1, Mgp, Vnn1, Wls, C17h6orf62-ps1, Spop, Sptbn1, Fgl2, Dstn, Cr1l, Churc1, Carhsp1, Lmbrd1, Tmem252, Lgals3, Chpt1, Lypla2,
Atp5mf, Rps20, Zfyve21, Cept1, Cdo1, Nit2, Atp5po, Dusp11, Plac8, Tmem128, Cltc, Zbed3, Cubn, Selenof, Hmgb1, Snrnp27, Nudt4, Igfbp3, Adtrp, Ndufv2, Txnip, Ndfip1, Bkgd, Ggh, Nlgn2,
Eci3, Tagln2, Acox1, Rnaset2, Alox15, Ccl6, Cdc50a, Usp33, Rarres2, Rps5, Pecr, Fah, Nme2, Ltap1, Lyz2, Cyp4a8, Gda, Pnpla2, Cnot10, Gk, Atp5pb, Rps7-ps20, Acaa1b, Hrg, Dab2ip,
Selenoh, Dcn, Chd1l, Cnn3, Ibsp, Creld2, G6pc1, Popdc2, Tmed7, Ldha, Nfe2l2, Sypl1, Xylb, C5h1orf210, Nek7, Cebpd, Gc, Cxcl1, Kdelr2, Pbld1, Cdc42, Ssr3, Rpl12, Lrp2, Cstb,
Nptn, Snrpel1, HIAT1, S100g, Xpc, Hprt1, Spp2, Clec4a3, Prdx1, Use1, Pgrmc1, Rnasek, As3mt, Diaph1, Fth1, Selenop, Tmed9, Camk2n1, Cmbl, Psmb4, Mrps30, Lamtor2, Hypk, Psmd6, Sub1,
Prodh1, Klk1b3, Hsd17b10, Decr1, Adora3, Rpl10, Upb1, Hdip1, Ybx3, Gchfr, Ankrd13c, Tram1

Down-regulated or lower (313):
Aadat, Abhd14a, Abhd14b, Abhd8, Acsm2, Acss2, Acta2, Acy1, Adss2, Agrn, Agxt2, Akr1a1, Akr1b1, Akr7a3, Aldh6a1, Anapc11, Anapc15, Anp32a, Anpep, Anxa5, Ap2m1, Arl8b, Arpin, Asic3, Atf3,
Atp5f1c, Atp5f1d, Atp5mc1, Atp5mc2, Atp5mc3, Atp6ap2, Atp6v0b, Atp6v0e2, Atp6v1a, Atp6v1c1, Babam1, Bckdk, Bri3, Bsg, Btf3, Btg2, C18h18orf32, Calml4, Capn15, Cavin3, Cd74, Cdipt, Cdkn1c, Cfl1, Chd3,
Cisd1, Cisd3, Clcnka, Cltrn, Cndp1, Cnpy3, Coa5, Col4a5, Col6a3, Cope, Cops6, Cops9, Copz1, Cox14, Cox5a, Crat, Crtap, Cryab, Crym, Cryz, Ctdsp1, Ctsh, Cul3, Cuta, Cxcl12,
Cxxc5, Cycs, Dao, Dcxr, Ddc, Degs1, Derl1, Dhrs1, Dio1, Dnpep, Dpcd, Dpp7, Dus1l, Dusp2, Dusp3, Dusp7, Echdc2, Eef1b2, Eef2, Egf, Eif3g, Eif4a1, Eif4g2, Eln, Elovl1,
Emc3, Entpd4, Epcam, Espn, Ethe1, Ezr, Farsb, Fbln5, Fbxo9, Fcf1, Flna, Fmo1, Folr1, Fos, Fuom, Fxyd2, Gal, Galnt11, Gars1, Gatm, Gclc, Glb1, Gng13, Gpx3, Grhpr,
Gstt3, Gucy1b2, Guk1, H1f0, Haao, Hao2, Hbs1l, Hcfc1r1, Herpud1, Hexa, HIST1H4B, Hnrnpk, Iah1, Igfbp5, Igsf11, Immt, Irf2bpl, Isyna1, Itm2c, Jun, Katnbl1, Kcna2, Khk, Klf9, Krt7,
Lamp1, Lamtor1, Laptm4b, Larp4b, LOC302085, LOC690109, Lrpap1, Lrpprc, Manbal, Mat2b, Mbd3, Mcee, Mcrip2, Me1, Mgat4b, Micos10, Mpc1, Mpp1, Mpst, Mrfap1, Mrpl15, Mrpl16, Mrpl28, Mrps12, Mrps16,
Mrps23, Mrps25, Mrps5, Mrps7, Mrps9, Msrb1, Mtch2, Naxe, Ncaph2, Ndrg1, Ndufaf7, Ndufb10, Ndufb8, Ndufs7, Nedd4, Nherf1, Nid2, Ninj1, Nit1, Npc2, Nrep, Ntmt1, Odc1, Oplah, Osgin1,
Pabir1, Pacc1, Pah, Palm2akap2, Papss1, Pccb, Pdzd11, Pfdn1, Pgap6, Phpt1, Pitpnb, Pkig, Pklr, Plau, Plbd2, Polr2c, Ppfia4, Ppp1ca, Ppp4r1, Prelid1, Prlr, Prodh2, Prss8, Psmb3, Psmc4,
Psmd13, Psmd2, Psmd4, Psph, PTHR1, Ptpa, Ptpn18, Pts, Puf60, Rab11fip5, Rab29, Rab4b, Rbpms2, Rhot1, Rin2, Rps8, Rrp7a, Rtl8a, S100a1, S100a16, S100a4, Sae1, Samm50, Sars1, Sat2,
Sc5d, Scnm1, Sdcbp, Sdhb, Sdhd, Septin4, Serf2, Serp1, Sertad1, Sf3b2, Sgta, Shmt2, Skap2, Slc17a5, Slc22a1, Slc22a18, Slc22a2, Slc25a10, Slc25a45, Slc2a5, Slc37a4, Slc38a2, Slc3a1, Slc6a18, Slc6a8,
Slc7a12, Slc7a9, Slco1a1, Smim8, Smpd1, Snw1, Snx3, Sostdc1, Sparc, Spats2, Sumo3, Swi5, Tagln, Taldo1, Tff3, Timm17a, Tln1, Tmem147, Tmem183a, Tmem223, Tmlhe, Tpm2, Tprg1l, Trappc1, Tsen34,
Tspan3, Tst, Ttc1, Tubb4b, Uap1l1, Ube2f, Ube2z, Uso1, Usp5, Uxt, Vdac2, Vps25, Wdr83os
